Gene list: Multi-Treatment Models Breast Cancer GSE136823 5
Species: Homo sapiens
Database: Enrichr library RNAseq Automatic GEO Signatures Human
Study: GSE136823
Set type: genes differentially expressed between conditions of a GEO RNA-seq study

Up-regulated or higher (250):
ABAT, AC006486.9, AC096949.1, AC234582.1, ACP6, ACSS1, ACSS3, ADCY5, AL589743.1, ALCAM, ALDH4A1, ALS2CL, AMOTL1, ANKHD1-EIF4EBP3, AP000769.1, AP1G2, APOA1, AREG, ARMCX3, ARSD, ATOSA, ATP8B1, ATP8B2, B4GALT1, BCAM,
BCAR3, BDKRB2, BHLHE40, BICDL2, BTG2, C14orf132, C1QTNF6, CBFA2T3, CCDC78, CCND1, CELSR2, CELSR3, CLIC3, CLSTN3, COL18A1, COL27A1, COL5A1, CPAMD8, CPE, CRELD1, CTSD, CUL7, CXCL12, DDR1, DNHD1,
DYRK1B, ECE1, EEIG1, ELAPOR1, ELF3, EME2, EPHA8, ERBB2, ETNK2, FCMR, FER1L4, FKBP10, FLNB, FOXA1, FRK, FUT8, GAA, GLUL, GNAO1, GOLGA8A, GREB1, GSN, GYS1, H2AC19, H2AC6,
H2BC21, H2BC5, H3C6, HELZ2, HES1, HGD, HPN, HSF4, HSPB8, ICAM1, IDUA, IFITM10, IGF1R, IGFBP5, IL1RN, IL20, IL24, INPP4B, IVD, JPH2, KCNK6, KDM4B, KDM5B, KDM6B, KIF12,
KIFC2, LAMB2, LBHD1, LENG8, LENG9, LONRF2, LRP10, LRSAM1, LXN, MAGED1, MAN2C1, MAP3K8, MAT1A, MBNL2, MC1R, MCF2L, MEGF8, MIMS2, MINDY1, MKNK2, MLPH, MRNIP, MTATP6P1, MTERF2, MTRNR2L1,
MTRNR2L12, MTRNR2L8, MUC1, MUC5B, MVP, MXD1, MXD4, MYH14, MYO15B, NAALADL2, NAV2, NBEA, NBEAL2, NCKAP5L, NFKBIZ, NRIP1, OAS1, OBSCN, OBSL1, OSMR, PABPC1L, PADI3, PARP10, PARP14, PARP9,
PDLIM3, PDZK1, PGGHG, PIK3R2, PIK3R3, PISD, PLEC, PLEKHA6, PLEKHM1P1, PLIN5, PLXNB3, PNRC1, PPP1R3B, PREX1, PRSS22, PRSS23, PSD4, PTGES, PTK6, QPRT, RAB24, RARA, RASA3, RASGRP1, RET,
RFX5, RHOB, RHOBTB3, RHOC, RHPN1, RNF207, RP11-1275J23.3, RP11-295K3.1, RP11-5A19.5, RPS6KA3, RSPH3, S100A7, S100A7A, SAMD9, SEMA3B, SERPINA3, SESN3, SEZ6L2, SGSM2, SIDT2, SLC14A1, SLC16A4, SLC26A1, SLC2A1, SLC43A2,
SLC5A8, SLC7A2, SLFN5, SPATA20, SPEG, SPTSSB, SSPOP, STAT1, STEAP4, STK36, SYTL2, TBC1D9, TBKBP1, TCEAL1, TECPR1, TEP1, TFF1, TFF3, THBS3, THSD4, TIMP3, TLE3, TM7SF2, TMC4, TMC6,
TMEM154, TMEM164, TNIK, TOM1L2, TP53INP1, TPM2, TPSP2, TRIM55, TSPYL1, TSPYL2, TST, TTC39A, TTLL3, TUBA1A, TXNIP, UBE2H, UCP2, UNC13D, WBP1, XBP1, YPEL2, YPEL5, ZNF703, ZNFX1, ZSWIM8

Down-regulated or lower (250):
ANLN, ANP32E, ARHGAP11A, ARHGEF39, ARL6IP1, ASF1B, ASPM, AURKA, AURKB, BARD1, BIRC5, BLM, BRCA1, BUB1, BUB1B, CACYBP, CCNA2, CCNB1, CCNB2, CCNE2, CCNF, CCT5, CDC20, CDC25A, CDC45,
CDCA2, CDCA3, CDCA4, CDCA5, CDCA7, CDCA8, CDK1, CDKN2C, CDKN3, CDT1, CENPA, CENPE, CENPF, CENPH, CENPI, CENPM, CENPN, CENPO, CENPU, CEP55, CHAF1A, CHAF1B, CHEK1, CIP2A, CKAP2L,
CKS1B, CKS2, CLSPN, CNIH2, CTNNAL1, DBF4, DDX39A, DEK, DEPDC1, DEPDC1B, DHFR, DHTKD1, DIAPH3, DLGAP5, DNAJC9, DNMT1, DPYSL5, DUSP9, DUT, E2F1, E2F2, E2F7, E2F8, ELOVL7, ERCC6L,
ESCO2, ESPL1, EXO1, EZH2, FAM111B, FANCA, FANCD2, FANCI, FBXO5, FEN1, FOXM1, G2E3, GAS2L3, GINS1, GINS2, GMNN, GPSM2, GTSE1, H1-0, H1-10, H2AX, H2AZ1, HADH, HELLS, HJURP,
HMGB1, HMGB2, HMGB3, HMGN2, HMMR, HNRNPA2B1, HNRNPD, HSP90AA1, IFRD1, INCENP, IQGAP3, JAG2, KIF11, KIF14, KIF15, KIF18B, KIF20A, KIF22, KIF23, KIF2C, KIF4A, KIFC1, KNL1, KNSTRN, KNTC1,
KPNA2, LBR, LIG1, LMNB1, LMNB2, LRR1, MAD2L1, MCM10, MCM2, MCM3, MCM4, MCM5, MCM6, MCM7, MCMBP, MDC1, MELK, MKI67, MND1, MTHFD1, MYBL2, MYO19, NASP, NCAPD2, NCAPG,
NCAPG2, NCAPH, NCAPH2, NDC80, NEIL3, NEK2, NEURL1B, NSD2, NUF2, NUSAP1, ORC1, PBK, PCLAF, PCNA, PHF19, PHF5A, PHGDH, PIF1, PIMREG, PKMYT1, PLK1, POLA2, POLE, POLE2, PRC1,
PRIM1, PRIMA1, PRR11, PSMC3, PSMC3IP, PSRC1, PTMA, PTTG1, RACGAP1, RAD51, RAD51AP1, RAD54L, RANBP1, RECQL4, RFC2, RFC4, RFC5, RMI1, RNASEH2A, RNF26, RP11-673C5.1, RRM1, RRM2, RUMY2, RUMY4,
SACK1D, SAPCD2, SEPHS1, SGO1, SGO2, SHCBP1, SKA1, SKA3, SLBP, SLC29A1, SMC4, SPAG5, SPC25, SPDL1, SRSF1, SSRP1, STMN1, SYNE2, TACC3, TCF19, TCOF1, TCP1, TFDP1, TICRR, TIMELESS,
TK1, TMEM106C, TMEM38B, TMEM97, TMPO, TOP2A, TPX2, TRIP13, TROAP, TTK, TUBA1B, TUBA1C, TUBB, TUBB4B, TYMS, UBE2C, UBE2S, UBE2T, UHRF1, USP1, WDHD1, WDR62, WDR76, ZNF367, ZWINT
